# Ezh2 (DataSet_11_221)

Organism: Mus musculus
Source: KnockTF
Method: differential expression after knockdown or knockout of a transcription factor or cofactor; direction is not given

Most changed genes, in the source's order (200):
Ddn, Icam5, Hoxa5, Crym, En2, Hoxb5, Egr4, Dlx1, Lhx1, Tbr1, Rprml, Fezf2, Lrrc57, Kcnh3, Foxg1, Stx1a, Cops8, Pou6f1, Egr2, 9130024F11Rik, Prr7, Islr2, Rin1, Rasl10a, Irx3,
Krt12, Nrgn, Otx1, Spp1, Stk32c, Kcnj4, Camkv, Ptk2b, Gal, Zic1, Pcp2, Cbln1, Rprm, Klk6, Gabra6, Mas1, Wnt10a, Gpr88, Tmem158, Slc5a7, Ctxn1, Arc, Kcng4, Cpne6, Actn2,
Myl4, Egr1, Hoxb7, Rgs14, Tiam2, Serpina3n, Irx5, Cckbr, Egr3, Acta1, 6430411K18Rik, Sp5, Dlk2, Cacng3, Pvalb, Cnih3, Dbpht2, Fosb, Dlk1, Uncx, Fhl2, Prss12, Enc1, Mmp17, Asgr1,
Hoxb6, Chrm3, Gbx2, Tcap, Ypel1, Rasgef1c, Bcl11b, St6galnac5, Cyp46a1, Sncg, Slc30a3, Zfp385c, Ebf3, Nptx2, Aldh1a1, Slc26a4, Cdh15, Cx3cl1, Tmem25, Lrrc38, Fcer1g, Slc23a3, Phactr1, Kcnb1, Dlgap2,
Serpind1, Ttl, Steap2, Rgs9, Myh3, Hpca, Fos, Kcnip2, Mchr1, Myom3, Chn2, Cd6, Mpped1, Prph, Gdf10, Wnt2, Wdr82, Spon2, Rasal1, Pde2a, Wipf3, Slc6a12, Mrgprf, Ebf2, Pgam2,
Ngef, Irx2, Rasgrp1, Tnnc1, Csf2ra, Plk2, Rab26, Lmo3, Cck, Lhx5, Klk1b22, Insm1, Cort, Ca13, Sertad4b, Nr4a2, Slc22a4, Crtam, Timp4, Lrig1, Fibcd1, Myo5b, Calb2, 4933412E12Rik, 2900052N01Rik,
Nxph4, Ier5l, Kctd9, Dmrta2, Pou3f1, Serping1, Agt, D430019H16Rik, Cox6a2, Wasf3, Hoxc6, Hs3st2, Lingo4, Stk17b, Nmu, E2f1, Klhl21, Atp2b1, Lingo1, Cd83, Mast3, En1, Rab3b, Kcnf1, C1ql2,
Mybpc3, Lypd1, Homer2, Nkx6-1, Kcnv1, Hoxb4, Tmem87a, Tnfrsf11b, Unc13c, Gramd4, Dctn1, Defb11, Camk2a, Rxrg, Hoxd3, Stmn4, Pacs1, Npy, Sidt1, S100b, Tppp3, Rasl11b, Rnf112, Aard, Glra1
